# AF-89-AD94_0.1uM

Organism: Homo sapiens
Source: Harmonizome dataset NIBR DRUG-seq U2OS MoA Box Gene Expression Profiles
Set type: drug perturbation
Association: gene-drug perturbation associations by differential expression of gene following drug perturbation
Measurement: gene expression by RNA-seq

Dose=0.1uM, 5-Carboxamidotryptamine targeting HTR1F, HTR7 (Novartis, 1809)

Increased expression (1):
IGFBP1

Link: https://pubchem.ncbi.nlm.nih.gov/compound/1809
